CPC005 A375 24H-calcipotriol-10.0
Homo sapiens, Enrichr library LINCS L1000 Chem Pert

Set type: genes differentially expressed after treatment with a drug or compound
Resource: https://clue.io/

Up-regulated or higher (55):
RAC2, HLF, AKAP13, KAT7, ZNF93, NOSIP, DBH, ZSCAN16, FAM13B, KDM3A, CALHM2, ATP2B1, ALG8, ITSN2, ZYX, KLHL20, DCAF11, TIMP3, AAK1, KHDRBS3, CALY, ASRGL1, ATP1B1, ZZEF1, ZZZ3,
BTF3P11, ZNF839, IGHM, IL27RA, GNAS, GRK6, CBLB, DECR2, ADCY1, ARG1, DR1, KRT31, NOP14-AS1, FBXO9, IKZF1, ADH5, ATF1, IL22RA1, MYO1F, RELB, XK, CNOT4, PRY, BRD3OS, HTR5A,
ITGB1BP1, QTMAN, AKT3, ITGB5, HNRNPH3

Down-regulated or lower (46):
ALDOB, OPLAH, ALDH7A1, DLEC1, CMPK1, ACKR4, RMC1, CREB3L1, RASGRF1, FAM53B, EPHA3, ATXN7L1, ASGR1, ADA, GART, CDH4, BCLAF1, CIB2, FN1, ADRB3, P4HA2, NRTN, ARFRP1, ATP2B2, NRSN2,
ATG9A, CASP6, PKLR, MLN, ARID1A, ATP2B3, CNTLN, CEACAM5, CPNE3, ABCA5, BNC1, GRWD1, CYBB, ADCY2, IL1R1, TMEM267, DENR, CHKA, COCH, ALOX5AP, SYNRG
